Organism: Homo sapiens
Source: Enrichr library LINCS L1000 Chem Pert
Set type: genes differentially expressed after treatment with a drug or compound
Resource: https://clue.io/

Up-regulated or higher (55):
- AAGAB (alpha and gamma adaptin binding protein)
- ABCA5 (ATP binding cassette subfamily A member 5)
- ABCA6 (ATP binding cassette subfamily A member 6)
- ACKR4 (atypical chemokine receptor 4)
- ACTL7A (actin like 7A)
- ADAMTS8 (ADAM metallopeptidase with thrombospondin type 1 motif 8)
- ADH5 (alcohol dehydrogenase 5 (class III), chi polypeptide)
- ALOX5AP (arachidonate 5-lipoxygenase activating protein)
- AMDHD2 (amidohydrolase domain containing 2)
- APEH (acylaminoacyl-peptide hydrolase)
- APOE (apolipoprotein E)
- ARFIP1 (ARF interacting protein 1)
- ARID5B (AT-rich interaction domain 5B)
- ATP11B (ATPase phospholipid transporting 11B (putative))
- ATP2B1 (ATPase plasma membrane Ca2+ transporting 1)
- BAHCC1 (BAH domain and coiled-coil containing 1)
- BRD3OS (BRD3 opposite strand)
- CACNA1I (calcium voltage-gated channel subunit alpha1 I)
- CACNG4 (calcium voltage-gated channel auxiliary subunit gamma 4)
- CACNG5 (calcium voltage-gated channel auxiliary subunit gamma 5)
- CALM1 (calmodulin 1)
- CAPRIN1 (cell cycle associated protein 1)
- CCDC144A (coiled-coil domain containing 144A)
- CCL18 (C-C motif chemokine ligand 18)
- CDC14B (cell division cycle 14B)
- DMWD (DM1 locus, WD repeat containing)
- EDA2R (ectodysplasin A2 receptor)
- ENPP1 (ectonucleotide pyrophosphatase/phosphodiesterase 1)
- ERG28 (ergosterol biosynthesis 28 homolog)
- FRMPD1 (FERM and PDZ domain containing 1)
- GPR161 (G protein-coupled receptor 161)
- GSTZ1 (glutathione S-transferase zeta 1)
- ICAM1 (intercellular adhesion molecule 1)
- IFNA2 (interferon alpha 2)
- ITPR1 (inositol 1,4,5-trisphosphate receptor type 1)
- KCND2 (potassium voltage-gated channel subfamily D member 2)
- KNOP1 (lysine rich nucleolar protein 1)
- L1CAM (L1 cell adhesion molecule)
- LSM14A (LSM14A mRNA processing body assembly factor)
- MARS1 (methionyl-tRNA synthetase 1)
- NOL3 (nucleolar protein 3)
- PCGF2 (polycomb group ring finger 2)
- PLS1 (plastin 1)
- PNMA2 (PNMA family member 2)
- PTK2B (protein tyrosine kinase 2 beta)
- RASGRF1 (Ras protein specific guanine nucleotide releasing factor 1)
- RGS5 (regulator of G protein signaling 5)
- RPL18 (ribosomal protein L18)
- SORBS3 (sorbin and SH3 domain containing 3)
- TLE6 (TLE family member 6, subcortical maternal complex member)
- TRAPPC6A (trafficking protein particle complex subunit 6A)
- USP14 (ubiquitin specific peptidase 14)
- ZSCAN18 (zinc finger and SCAN domain containing 18)
- ZSCAN2 (zinc finger and SCAN domain containing 2)
- ZWILCH (zwilch kinetochore protein)

Down-regulated or lower (55):
- AKAP13 (A-kinase anchoring protein 13)
- AKR1C1 (aldo-keto reductase family 1 member C1)
- AKT1 (AKT serine/threonine kinase 1)
- ALDOA (aldolase, fructose-bisphosphate A)
- AMPH (amphiphysin)
- ANGEL2 (angel homolog 2)
- ANK1 (ankyrin 1)
- AOX1 (aldehyde oxidase 1)
- APRT (adenine phosphoribosyltransferase)
- AURKA (aurora kinase A)
- BABAM2 (BRISC and BRCA1 A complex member 2)
- CCNC (cyclin C)
- CDK17 (cyclin dependent kinase 17)
- CDKN2D (cyclin dependent kinase inhibitor 2D)
- CEP57 (centrosomal protein 57)
- CLEC1B (C-type lectin domain family 1 member B)
- CORO1A (coronin 1A)
- CRISP3 (cysteine rich secretory protein 3)
- CRK (CRK proto-oncogene, adaptor protein)
- CRYZ (crystallin zeta)
- DIPK2B (divergent protein kinase domain 2B)
- DLD (dihydrolipoamide dehydrogenase)
- GFPT1 (glutamine--fructose-6-phosphate transaminase 1)
- GM2A (ganglioside GM2 activator)
- GPER1 (G protein-coupled estrogen receptor 1)
- GPRASP3 (G protein-coupled receptor associated sorting protein family member 3)
- GYG2 (glycogenin 2)
- HNRNPL (heterogeneous nuclear ribonucleoprotein L)
- HSPA1A (heat shock protein family A (Hsp70) member 1A)
- ICAM3 (intercellular adhesion molecule 3)
- IFRD1 (interferon related developmental regulator 1)
- ITFG1 (integrin alpha FG-GAP repeat containing 1)
- LHX1 (LIM homeobox 1)
- LPGAT1 (lysophosphatidylglycerol acyltransferase 1)
- MACF1 (microtubule actin crosslinking factor 1)
- MBNL2 (muscleblind like splicing regulator 2)
- MMP2 (matrix metallopeptidase 2)
- MVB12B (multivesicular body subunit 12B)
- NPRL3 (NPR3 like, GATOR1 complex subunit)
- POU4F2 (POU class 4 homeobox 2)
- PTPRF (protein tyrosine phosphatase receptor type F)
- RBM6 (RNA binding motif protein 6)
- RPL23AP7 (ribosomal protein L23a pseudogene 7)
- RPL39L (ribosomal protein L39 like)
- SASH3 (SAM and SH3 domain containing 3)
- SINHCAF (SIN3-HDAC complex associated factor)
- SKIC2 (SKI2 subunit of superkiller complex)
- SMNDC1 (survival motor neuron domain containing 1)
- SPTAN1 (spectrin alpha, non-erythrocytic 1)
- TCEA2 (transcription elongation factor A2)
- TGFB2 (transforming growth factor beta 2)
- TRAPPC13 (trafficking protein particle complex subunit 13)
- VARS1 (valyl-tRNA synthetase 1)
- ZNF148 (zinc finger protein 148)
- ZNF862 (zinc finger protein 862)

Gene list: CPC002 VCAP 6H-norethindrone-10.0
